Organism: Homo sapiens
Source: Harmonizome dataset LINCS L1000 CMAP CRISPR Knockout Consensus Signatures
Set type: gene perturbation
Association: gene-gene associations by differential expression of gene A following perturbation of gene B
Measurement: gene expression by L1000 assay

Increased expression (248):
HSPA1A MX1 ISG15 CLEC2B IFI27 IFI44L TCIM NFKBIE MAFB ADGRF5 LMO3 COMP RNASE1 MX2 IFIT1 AKR1C1 PCDH17 IFI6 CXCL10 OAS3 DYNLL1 AKR1C2 MYO1B CREB3L2 HSPA6
PLS3 NFATC3 COL11A1 CAMKK2 BLTP2 BTG3 IFI44 NEAT1 CYP4B1 CNIH4 SFTPC SLC75A1 IRS2 VWF OAS2 CYP26B1 CD34 PLEKHM1 BRD2 SLC20A1 KRT18 PAK1 CD40 UPP1 ABCG1
SERPINA1 MIR22HG AKR1C3 SPEN CXCL1 TENT5A MERTK DOCK9 CD36 CITED2 ADIRF KDR SSX1 CXCL14 FLT1 RAB11FIP1 OAS1 CADM1 MAGEA3 DOCK4 AHNAK ARHGEF40 FRY LAPTM4B GBP2
TPSAB1 ID1 CDK13 KLF10 ADGRG2 RIN2 LMNA MICAL2 RGCC UBR4 FNDC3B SPAG9 TICAM1 GIMAP4 CYRIA RGS16 TLR2 SLC30A1 EGR1 NIT1 ZNF589 TFEC CD93 SDC2 AGR2
TRIB3 IER5 ACKR3 PDGFC FCGR3B EFNA1 TENT4A MAF NOTCH2NLA ZW10 UBE2Q1 PRRC2C CDH5 ODC1 HTATIP2 TNFAIP6 GPX3 NVL PTBP2 LRRC15 ELMO1 GIMAP6 GLA RSAD2 FN1
PSMD11 HOPX CAV2 CMAHP TOX3 LPCAT1 SFTPB CXADR CLDN1 NBPF10 LYPLA1 HOMER3 CXCL8 INSL3 ITGAV REG1A ENC1 PELI1 JMJD1C SFTPA2 C4BPA TIPARP CRIP1 GLIPR1 FLRT3
FADD RIN3 ZNF395 MOB4 NTS VEGFA SMARCC2 CAV1 NXF1 PLXNB2 MTF2 EXT1 MED1 GULP1 SDF2L1 ITPR3 MBNL2 GUCY1A1 NCF2 PLVAP ENPP1 ABHD6 CCNA2 FLRT2 FGA
UVRAG JARID2 CNTNAP2 FABP4 STARD13 SLC29A1 NFAT5 MCOLN1 SLC7A7 XIC SLC4A2 KRT7 RGS3 NEDD9 DYNC1LI2 UNC13B TXNDC9 TMBIM1 PAN2 SERTAD2 PTGER2 SLC2A6 BRD4 NOTCH3 GPC3
KMT5B RIGI ASS1 PLAU SLC11A1 PMM2 NDNF CCR5 HILPDA ADAM9 CD46 SLIT1 FKBP2 DDX3X PLIN2 EML3 STAM GADD45B PICALM TMED5 H2BC5 ADAR ARID1A RAP1GAP SLC38A1
EIF5 CGA SERPINH1 EMP1 KLF3-AS1 CXCL2 NNMT TAP2 SETD5 PCSK6 PELO EDNRB KRT17 LRRC32 ATP6V1B2 THAP11 DUSP7 ADARB1 TPBG YY1AP1 TRIM14 PTPRM CCDC86

Decreased expression (250):
LTF, CXCL12, S100A7, DIPK1A, ADI1, KRT15, SRPX, PRKAR2B, NUSAP1, OLFM4, TCL1A, PRUNE2, ADD3, FHL1, GABRP, CA2, EFEMP1, IGFBP2, CRISP3, DCN, S100A8, FABP7, KRT13, C1S, PRKCA,
MME, KRT5, MEIS2, SFRP1, IGLL1, CAPN3, PERP, FGFR3, SIRT3, LEF1, PDE4B, BBOX1, C1RL, SCGB2A1, TP53, AMDHD2, C1R, MYB, PITX1, PCP4, CSTA, GYG1, RUBCNL, DES, ARID4A,
SUCLG2, GPD1L, LY6D, LGALS13, DEFB1, PEBP1, SORBS1, BIN1, SERPINE2, GNAS, CLCA2, KRT14, CHKB, SUB1, OAT, VPREB1, PLBD1, LEPR, SOX9, IFITM3, HDDC2, SLC35E3, PTGDS, GREB1, CCNG1,
POLR2I, LOXL1, PDZK1, NR2F1, CNN1, SCN3A, GATM, AK4, TYMS, RASGRP1, SLC5A6, TMOD1, TBC1D9, PLCL1, CHI3L1, SCGB1D2, PRR7, FAM171A1, ATP1B3, RPL14, DCXR, LUM, LCN2, JUND, CTSG,
CAMP, DMAC2L, BBOF1, OPHN1, PCOLCE2, PDLIM3, RGS10, TYRP1, GTPBP8, PSCA, MLF1, CETN2, DHRS3, MXRA7, GMPR, RPS4Y1, MARCKSL1, DIRAS3, NT5E, KRT23, HLA-DQA1, PLEKHA5, GLTP, CEACAM8, RBM38,
PLAAT4, S100A9, CD9, ATOX1, OXTR, CHPT1, ATP7B, PCYOX1, OGFOD1, TAF10, MSMO1, TPM2, SCNN1A, SLC22A4, ALDH5A1, CHST15, GNG7, CDC42EP4, COL3A1, ABAT, BUB3, DEFA4, MSMB, HACD3, ALAD,
UGT2B28, CA12, PSPH, TUBA1A, PLTP, DRC9, ZBTB18, APOBEC3G, WFS1, CMTM6, CNN2, PLIN3, LGALS1, PENK, LYZ, YPEL5, DENND2B, MS4A3, EIF2S3, IGFBP5, RUVBL2, RNASE2, VAV3, LGALS4, CEACAM1,
CAPG, GPM6A, USP14, MEN1, CDH3, ECM1, MTA1, LGALS3BP, PIGB, LIMA1, CAPNS1, SLC6A8, GNPTAB, DNAJC6, RBM3, HRK, ATP6V0E2, FOXG1, NME4, GPM6B, AGT, GAP43, HSDL2, IFRD2, EMX2,
IFITM2, PDZD8, PCLO, DNTT, FPGS, SORBS3, MANSC1, NME5, PRG2, PFKM, PSRC1, MYBPC1, RGS4, ZNF106, PBLD, MMP12, PEG3, PSME1, PSD3, NDUFS7, GOLM1, RASSF2, CRTAP, ZMAT3, GALNT6,
CLU, PLP1, CMPK1, FCGBP, CD81, PAMR1, MYBL2, TFDP1, FAXDC2, NIBAN1, TMEM255A, EIF4B, BIRC5, ELF3, BLNK, BBLN, PDCD4, RAB40B, PI3, SSX2IP, PRMT1, CES1, MB, SH3BGR, ARG1

Gene set: PDPN
podoplanin. This gene encodes a type-I integral membrane glycoprotein with diverse distribution in human tissues. The physiological function of this protein may be related to its mucin-type character. The homologous protein in other species has been described as a differentiation antigen and influenza-virus receptor. The specific function of this protein has not been determined but it has been proposed as a marker of lung injury. Alternatively spliced transcript variants encoding different isoforms have been identified. [provided by RefSeq, Jul 2008] (NCBI Entrez Gene Database, 10630)
Link: https://ncbi.nlm.nih.gov/gene/10630
